# danazol

Organism: Homo sapiens
Source: DSigDB
Evidence: expression signature from Connectivity Map microarrays

Down in HL60 cells (1232):
TIMM10, ZNF148, TRAF3IP3, SNRPE, SAT1, PHF10, MRTO4, MGRN1, MYOF, CUL4A, DHX40, ZNF207, NENF, EIF1AX, KLHDC10, FKBP11, MKI67, MFF, KLHL7, TTF1, DERA, MED21, ATP2B1, GALC, TMEM109,
PLPBP, NUP50, GADD45B, GPR18, WDR46, UBE2D2, CAND1, PRPF40A, CASP8AP2, CLEC11A, ECI1, SEC24B, WT1, PCBP2, EIF3G, PLXNB2, NUP88, CDK8, HTRA2, FLAD1, TMOD1, FRG1, TTC3P1, RAPGEF2, MCUR1,
SETMAR, ERAL1, MBNL1, CENPE, LRRC47, ALAS1, DUSP7, TMBIM6, TRAPPC12, TNPO1, NDUFS7, ATF7IP, NUP85, CFAP20, CETN3, COIL, AURKAIP1, ZBTB7A, VCL, ADCY9, UNC50, NIBAN1, CHPT1, VTI1B, EDEM3,
RAB5C, H2BC12L, RANBP6, LONP2, UBR7, NFU1, CCNB2, TXNL4B, MSH6, CRLF3, OIP5, MIR1257, MRPL16, EPRS1, PNPLA6, TRAPPC2L, TMEM208, CIAO2B, PSMB8, TTC3, KDM3A, TOPBP1, PIP4K2A, GNL3L, PSMD2,
FMR1, MRPL23, RNF115, OR7E37P, TMEM135, LOC101060373, RFK, IQGAP1, HERC1, TMEM248, ADD3, DCTD, CNOT9, PSTPIP2, KLF7, PPAT, PTPRC, SLX1B-SULT1A4, AASDHPPT, CORO1C, UTP11, PRRC2B, HMGN3, RAD51C, ZC3H7A,
MOB4, DDX17, BUD31, IRAG2, RASSF1, CD302, MFAP3, KIF4A, NVL, PSME3, PSTPIP1, TOB1, ZNF106, RHOT1, TSTD2, RAD54B, TPD52, PWP2, HNRNPH3, SURF1, COPB2, HNRNPR, RCC1L, GSE1, RGS2,
CA2, RABEP2, EIF5A, FANCI, ADH5, IDE, AATF, TECR, IKBKB, RASGRP2, ERGIC2, UBR4, TRIM38, SDHB, NDUFS3, TIMCC, SYPL1, ETNK1, EFCAB14, YTHDF1, NUP133, BLCAP, COA3, HMMR, TAPBP,
NKTR, PARL, BICD2, TNFAIP8, SYK, SEPHS1, LOC100289097, UBE3B, BIRC5, GALNT1, TMEM131, MTREX, MAPK14, ADM, PSMD12, GNB5, RNF6, PSMD1, MIS18A, C6orf62, BTF3, CCR2, MRPL22, LYN, LARS2,
CCP110, MBD4, PLK1, PPP1R2, NDUFA13, PRPF3, TIMM13, ANKHD1-EIF4EBP3, SOBP, GIT2, YBX3, SAMM50, MBTPS1, ITSN2, PRRC2A, SLC25A36, ALG6, IGF1R, PSMC2, REXO4, DLAT, STX8, CSNK1A1, CLDND1, ZBTB18,
SNRPN, UTP18, MRPS14, PAM16, RLIG1, M6PR, SMARCA4, CEP170, CTNNAL1, SMNDC1, RAB31, RPL37A, TOP2A, AZU1, LSM6, RNF144A, USP7, CSE1L, SLC25A46, ORC5, MIR4691, MTPAP, DELE1, ATG101, CUTC,
PTCD1, BCLAF1, MTO1, UTP14A, DDX10, ZFC3H1, RRP8, EOLA2, CCDC51, CERS6, NOLC1, SPAG5, GPR107, ATXN10, IRS2, HEXB, CCDC47, MED28, WDR18, SCO2, POLR2J, AK4, NIPA2, TRMT61B, CDKN3,
HSPE1-MOB4, U2SURP, ZNF266, INTS7, COX20, MYL6B, MEST, SNX1, PWARSN, DENND10, XRCC5, PIBF1, FKSG49, CEP57, ASB6, ALG8, TERF1, CDK19, LSM1, TOB2, RABAC1, KIF11, POLR3E, PPP2CA, TENT5A,
SUCLA2, KLF13, DAG1, LAMTOR3, ZMYM6, PGLS, ERLIN1, COPS8, TPP1, GGPS1, CLEC16A, BABAM1, THAP12, PRTN3, RRP15, FKBP3, NDUFS1, MBD2, RANBP9, BLMH, MCM5, MIR636, SMC3, SERINC3, RAB7A,
SMAD2, CD14, TPX2, DHX30, AIF1, MIS18BP1, CHFR, RANBP1, IL10RA, IPO7, NOMO2, NXT2, SNAPC5, ARL6IP5, GTF2H1, FXR1, ALCAM, PON2, MCM3AP, MACF1, ZNHIT3, PDCD10, GSTM4, RAB11A, CHTOP,
MAPK1, SNX4, KMT2B, FRMD4B, ATG5, CCDC88A, ANKRD49, UBE2J1, G3BP2, HELLS, DYRK2, SATB2, RTCB, QRSL1, CHD8, NOL7, PIK3C3, FIG4, DSCC1, NIT2, RIT1, MEF2A, TOMM6, FRYL, TRIM44,
KPNA4, NCKIPSD, RRAGD, RAE1, HMGCR, HCCS, C11orf24, NRIP1, CPT2, SET, CCNE2, SSR2, GRSF1, DESI1, NAPA, AKR7A2, GSTK1, LDAH, PDCL3P4, ANGEL2, PSMB10, HACD2, IKZF1, UBE2M, CASP1,
SAP30, VCP, ADNP, HNRNPA1, CTBS, TOP2B, ZFP36, POLA1, RNASE6, DENND10P1, HHEX, BRCC3, SMCO4, BDH1, MMUT, UBE3A, CNOT4, TUG1, UBE2I, TMEM35B, EIF2S1, KRAS, SENP6, LMBRD1, STOML2,
TERF2, CYC1, TFB2M, NCOR2, TOPORS, MXRA7, LYRM4, NUDT4, UBAP2L, TXNDC9, UTP25, UBE2S, GNAI3, SKP1, MARCHF6, PNISR, S100A12, TLK1, TGIF1, FNDC3B, PAXBP1, STARD7, NISCH, BPTF, CHKB,
RECQL4, ZNF274, ARID4B, SULT1A3, GMPS, PTGER4, COMMD9, H2AZ2, DDX3X, PPP1CC, GDE1, RASSF2, WIPI2, NRAS, SHOC2, APP, C5orf22, BRD3, MAEA, PRP4K, FAH, PIKFYVE, AGFG1, IPO13, MLH1,
HMGXB4, SRSF2, NUFIP1, CHMP2B, RFC5, LSM14A, LPL, KIF5B, SOD2, KCTD5, TMEM41B, C6orf120, UCHL5, SNX2, ZMYND11, ATP1A1, PLA2G4A, TGFBRAP1, PKP4, CCNB1, LOC100129518, CST3, FASTKD5, ZC3H11A, MAPRE1,
PI4KA, LANCL1, RASA1, MCFD2, UBAC1, FLII, MTDH, TRA2B, CLPP, PRPF31, GOSR1, SFPQ, FIRRM, SPP1, PTEN, ATP6V1G1, NDUFA8, SNORA21, GLUL, CDK5RAP1, CLEC2B, REEP5, PCGF1, NDUFS6, DKFZP586I1420,
ENDOG, CCND2, HUWE1, ZC3H4, DNPH1, OXSM, MAFF, RBM42, QDPR, PWP1, TRAPPC3, NDUFB7, FASTKD2, NFYB, URB1, CHCHD7, UPF2, GRPEL1, MPPE1, ATG12, TRIP13, SEPTIN11, LST1, CXCR4, SORD,
HSD17B4, CYP1B1, SCNM1, UBXN7, WIPF2, PRSS53, SRSF6, PUDP, SEC23B, ENOPH1, CDC27, VAPB, CDK1, ADRB2, OSBPL9, XPNPEP1, PBRM1, PIK3R4, PEX3, E2F6, RAB2A, DDX42, AKAP17A, SETP4, NCOA2,
ITGB3BP, PSMD13, ARPC4, MAP3K7, DCUN1D4, KANK2, ZWILCH, EOLA1, NGLY1, STK3, ACADVL, IL6R, PSMD10, TM9SF2, KIF15, ZNF45, GYS1, SASH3, NDC1, NXF1, PDXK, PRICKLE4, SPRED2, HLTF, VEZF1,
ATP5MF-PTCD1, MAD2L1BP, TPGS2, S100PBP, BARD1, RDX, BTG1, TFAM, CDC16, FNBP4, SERPINB1, LMO4, CEP350, NCLN, SRSF10, GSTP1, PEX7, POLR2F, AMMECR1, CYB5R3, MACROH2A1, RUVBL2, DCTN3, UBE4A, RBBP4,
SEC31A, GART, SQSTM1, RREB1, CTBP2, PRPS2, CES1, KDELR1, DNAJC7, TBPL1, CNOT8, NACC2, RNF111, HNRNPA3, VDAC3, ENG, TAF4, RSRC1, UCKL1, CISD1, CCDC28A, SLX1A-SULT1A3, NME4, ELP1, DPP8,
BAG5, RIC8B, TASOR2, HS2ST1, SMCHD1, C1orf50, EIF4G3, LCMT1, JMJD6, FOXK2, HERC2, MPHOSPH10, MIR4800, RGCC, EIF5B, CRYZ, TXLNA, OPN3, COPS2, AKAP9, MCTS1, RMND5A, PPIG, DR1, LGALS8,
CAB39, RYK, PIAS1, KMT2A, PIAS2, ZMIZ1, MYCBP, FKBP1A, NOMO3, MALT1, TSEN2, NIPBL, USP25, SOX4, CEP63, MSH2, LOC101060521, PRPF4, TGOLN2, OAT, CTR9, HMG20B, AFG2B, MIR3656, ELF1,
PNO1, RNF34, IFT20, EZR, P2RX5-TAX1BP3, RRM2, BRAP, TMEM230, S100A6, METTL18, PRPS1, SLC4A1AP, MOAP1, ACTR10, EFR3A, ENSA, GTSE1, ANXA4, RBM5, FBXO9, HNRNPDL, PGM1, MCCC2, TXNIP, UBE2N,
MARCKSL1, SF3B1, CUL1, MOB1A, LYRM2, SPC25, NELFA, ALG13, TRIM28, MTF2, PDCL3, TMEM243, DHFR, SNX6, DPH3P1, TALDO1, RAD23A, USP8, ING3, RAB5B, ANKHD1, RTN3, PTCH1, GGCT, AKAP1,
GABARAP, CBR4, WDR3, UTP14C, BNIP3L, GSAP, PPIL2, TMCO1, KBTBD2, PSME4, SHLD2, NCK1, TCFL5, CLTB, TST, ANAPC5, ANKRD17, MCCC1, TRMT1, FIS1, LDLR, IP6K2, RAB8A, MAP3K4, PSMD11,
MRPL40, PRDX2, OTUB1, DPF2, PPP1R7, DDX41, PLAA, BID, TRIM27, MRPL17, MAU2, UBE2B, NIT1, C5orf15, CDC37, ILF3, SPTSSA, MARK3, VRK2, RBM4B, MAP4K4, NKAPD1, ZMYND8, MAPK9, BCCIP,
RNASEH1, RGS1, AHCYL1, ALOX5, FTH1, MRPL34, TUBB3, DDX24, VAMP3, BAG1, STOM, QARS, NGRN, MRPS28, MEIS2, UBAP2, PRPF8, RAB14, SLC19A2, LY75-CD302, FEZ2, ZNF410, USP24, TUBGCP3, LARP7,
MGAT2, CDC20, ATP5MJ, PANK3, TWNK, KLHDC2, MRPS31, RAB9A, YWHAH, PANK2, NT5DC2, PIN4, EXOSC10, TIPIN, SERTAD2, TCF4, SAE1, METAP1, NELFE, PUM2, EMC6, RER1, ESPL1, CIB1, NSFL1C,
TUT7, RSL1D1, FBXO11, JUNB, ZNF268, NARS2, TTC27, DNPEP, EIF3B, POP7, RSBN1, MYCBP2, ENTPD4, NEK4, CEBPG, SLC7A1, NNT, ZNF592, LOC441155, INTS6, TNS3, TMX1, CRYZL1, COPS5, RALBP1,
COMMD8, NDUFV2, CDC6, CUL3, RPRD1A, PSMC6, DHX16, COCH, LSM12, MIR1236, BATF3, TNPO3, TMEM97, POP1, NDRG1, THOC6, TMED9, POLRMT, RYBP, DUSP12, MRFAP1L1, NFIL3, ZNF217, USP33, SYF2,
ANKMY2, SLC39A4, USP4, DDX39A, RFWD3, ATP6V1C1, METTL3, CEP76, NDUFA10, NPEPPS, CRYBG1, TMEM158, VPS45, BBLN, ZC3H14, PRKCD, GTF2H5, IMPA2, VPS13B, TBCB, KDM3B, THOP1, LSG1, GMFB, MCAT,
DIMT1, SRRM1, SEPTIN7, FUCA1, NPC1, RBMS1, CDYL, EIF4A3, THEMIS2, HEATR3, IFRD2, MFHAS1, TSC22D2, CEP192, SCAF8, MRPL42, GJA9-MYCBP, KCTD12, DENND1B, BORA, ELAVL1, GALNT7, ELANE, NAT10, ARHGEF7,
MRPS30, TLE4, MFNG, CUX1, DESI2, SIVA1, CYTIP, POLR2E, DNMT1, CD33, VDAC1, PRRC2C, POLR3B, WWP1, MEN1, MYDGF, PAK2, NFE2, SNRNP25, RMC1, ISCA1, GLG1, CPSF6, NREP, WDR59,
TMEM50B, STRA13, STAG2, PALM2AKAP2, PPP1R14B, DDX56, SF1, TGDS, FASTKD3, RB1CC1, BNIP3, CUEDC2, PEBP1, SYNJ1, SMAD7, ANXA3, KHDC4, UMPS, MXD4, COG5, CADM1, KPNA3, PDSS1, PLOD3, TACO1,
PPIEL, DEXI, CCDC22, STAU1, BLVRA, MIR4707, CPD, BUB1, SNORD107, RNF114, LARP4B, TSG101, OSBPL8, ACSL3, MRPS12, SFSWAP, SYNCRIP, UBE2G1, DROSHA, SMG7, WAPL, CDC25A, TBC1D2B, ARHGEF18, WAC,
ZMYM4, SCP2, HJURP, CHEK1, TAF9, ZDHHC4, WDR1, MIEF1, PIK3CB, GLA, MTERF3, LIPT1, LITAF, SART3, COPS4, TUBG1, DDX19B, RAD1, SMYD2, LCMT2, N4BP1, SF3A3, PPP1R10, NDUFV1, EHMT2,
PDCD6, UQCRC1, DDX28, HMOX2, HBP1, C8orf33, ZNHIT6, BLTP2, NDUFS8, INSR, CENPN, CD300A, TRIM14, MICALL1, ADK, MAP3K11, LUC7L3, PRKDC, CTBP1, TAX1BP3, DDX23, FOCAD, SNRNP70, BSG, DGUOK,
TNFAIP3, CCT7, NUSAP1, SDF2L1, METTL22, EMC3, LEPROTL1, NUDT21, CD47, TGFB1, MFSD1, RBM10, SF3A2, ING2, NUDT4B, MRPS17, DYNC1H1, PRKACB, RSRC2, MRPL35, WARS2, NR2C1, ELOVL1, PIGG, DCAF16,
NOMO1, ZNF24, PDS5B, TM9SF1, TSPYL1, SDF4, RPL23, NAA60, MCL1, HAUS4, BRD4, RAB21, IGF2BP3, PFKP, GJA9, CLDN22, DDX19A, PHKA2, MIR943, DDX46, TIPRL, ACTN1, SLC52A2, SETX, AURKA,
TFDP2, TUBB6, EIF4E2, PDCD2, CDC42SE1, NDUFAF3, POP4, BOP1, KIF2C, ADRM1, PPIP5K2, JMJD1C, ZMPSTE24, AIP, BAG6, MED13, HNRNPM, TPP2, MEA1, IDI1, PPP3CA, ABCC5, TOE1, RUVBL1, JAK1,
BST2, POLR2B, TCTN3, RBM15, PSIP1, DCK, STK38L, TMX2, PRKAR1A, ZNF91, SH3GLB1, ZNHIT1, ABHD17A, TRAPPC4, UXT, CNOT2, UGP2, PLAGL1, EVI2A, NARF, CCNT2, FABP5, SLC16A3, CNPY2, ZNF430,
CIAPIN1, QKI, GAL, IPCEF1, SNURF, PEMT, PA2G4, SH3BGRL, NAA15, AGL, LIMS1, TAOK3, CIRBP, HIPK1, ELK3, PDSS2, DPYSL2, MTHFD1, WDR83OS, CUL2, EAF2, MFAP1, MAPKAP1, ETV5, URI1,
ATP5F1C, DCP1A, BRD2, EDF1, KPNB1, YJU2B, COX7C, SULT1A4, KNTC1, PREB, EIF2D, KIZ, TNFAIP8L2-SCNM1, KPNA6, LOC100507577, FAR2, IDH3B, BTAF1, SPTAN1, ARL6IP4, GEMIN6, LPIN1, WWC2, TTC19, EIF4G1,
THOC1, PELO, RCHY1, CAMK1, MRPL11, PRC1, SLIRP

Up in HL60 cells (398):
INSR, SAMD14, ST14, CORO1B, DMTN, PGGHG, PRDM12, TNFRSF10C, TSPY1, PCDH1, CREBZF, RHCG, PNMT, SSX2B, STX2, CDK18, IQSEC1, EEF1DP5, SSX3, MIR637, PLCG1, NCR2, GDF5, DOHH, KCNF1,
ZC3H13, PCDHB13, KIR2DL1, GNL1, ZNF133, NCR3, PMS2P6, TF, TBC1D3F, TEAD4, KIF1C, SNCAIP, LOC101060429, LILRB3, SLC52A1, TTC39A, DUX4, KANK3, FGF6, RAB3IL1, EPN2, GUCY1B1, DLG4, HRH3, MAP1A,
GRSF1, LOC100287590, PARVB, DTX2, CACNA1A, GLP1R, SBNO2, LOC101060321, ACTL7B, ZFPL1, LCN1, TPT1P8, KMT2D, SPINK2, TMPRSS5, ARTN, RAD52, DDC, HTR1E, MAF, TRPV4, ALPG, TBC1D3H, CYP1A1, RARRES2,
NMUR1, ADAMTS13, IL36RN, PRH1-PRR4, KIR3DL3, ADCY2, FCGBP, ALDOAP2, BCAN, CGB7, CERS1, MAG, PTGDR2, PRPH, SSX2, IDS, SLC8A2, SPAG9, ADD1, PTCRA, CFB, TUT1, EPO, SLC26A1, HIC2,
CC2D1A, FBXO40, NNMT, PDGFRA, RAB6A, PELP1, CACNG3, ANK1, TLR5, DNAJC4, CHD5, SRGN, CFAP410, RANBP1, MORN1, DCTN1, UBE2V2P3, HNF1A, DUX4L6, LTBP1, PTGER1, IGKC, IL9R, HTR5A, HYI,
DBP, MUC1, FANCA, KCNK10, GLS2, DNAH9, PKD1, KIR2DL5A, IGF2-AS, VGF, SPATA2L, TP63, GRIK5, ZNF688, RRAD, XRCC3, SHPK, PARD6A, CYSLTR2, P2RX3, PCP4, HEG1, ZNF205, ZBTB22, RHD,
FAAH, ECSIT, RIMS1, GRTP1, CBARP, CLC, TEDAR, HAMP, ARVCF, SNAPC5, VAV2, FUT5, ADCY1, LDB3, IGSF9B, GIT1, MT3, MAPK8IP3, SCNN1A, USH1C, DUX4L8, CIRSR, KIR2DL4, ZDHHC11B, SOAT2,
KRT3, F11, TNNC1, H3C7, CYP26A1, PMS2P1, PRB1, TNXB, PLXNB1, GPC1, MEGF6, HAB1, GNAO1, IL17B, H6PD, MRE11, TBC1D3C, GTPBP1, ZFHX2, TFF1, SGF29, LRRC37A, ECEL1, FGFR2, HEY1,
KCNJ15, DUX4L7, VWF, PQBP1, ADORA1, RPS4XP3, CST4, NOP14-AS1, MASP2, HES2, LOC101060389, SGCD, GOLIM4, LRRC61, CTAG2, PRH1, ZDHHC11, DUX4L3, LILRA4, TMEM259, TRAPPC9, KIR3DS1, CNN1, RNF185-AS1, MED16,
TRGV7, HOXA10, ERG28, GNAS, KIR2DL5B, SGCA, CSF1, PLAAT2, TCL6, NUPR1, SEPTIN5, ATP8B2, NCAN, LDLRAD4, SS18, HS3ST1, IGHD, LPCAT3, NF2, APH1B, LOC441259, LOC254896, IGK, GPR78, NPY2R,
SCT, PYY, DUX4L2, PTGER3, MTMR3, FLT3LG, PSEN2, SMURF1, TNP2, NRG1, IBSP, SMAD6, ZC3H7B, TXLNG, COL18A1, BCAM, BCL2L1, TCF3, LAMA2, ESPN, EPN2-IT1, PHLDB1, DUX4L4, MEG3, MYRF,
TRIM31, TRPV1, PCDHB12, SNCA, ZNF385D, VRTN, TBC1D3, SOX15, SEPT5-GP1BB, FGFR3, CYP2B6, IGHD3-16, TPM2, GP1BB, KIR2DL2, PMS2P5, LILRP2, DLX2, CGB3, SYP, KCNJ5, LLGL2, BPIFA1, MUC8, PHF7,
CNPY4, DEFA4, TBXA2R, VAC14, RSPH14, PSMD4, GJA3, PART1, RAB40B, RAB2A, CPZ, IGLV3-19, DLGAP4, GBX2, KIR2DL3, SPAG8, CACNG5, WFDC8, PSPN, BAIAP2, COL16A1, AVPR2, GAB1, DAPK3, CYP2C9,
PTPN18, MAPK8, NCAM1, LILRA6, TNXA, CYP2D6, GDF1, DOLPP1, USP7, SOCS3, CACNA1I, STMN2, PPIC, SLC9A2, HNRNPA1P31, TTLL5, MFGE8, PVR, SLC12A4, B9D1, MZF1, CGB8, INO80B, CGB5, RARA,
SPRR1A, WIZ, KDM4B, RPLP2P1, MYBPC3, CCKBR, MRC2, MYH14, BAHD1, ERN2, MED27, IGH, ATP13A2, ATF6B, TNS1, PRH2, LOC79999, PFKFB4, FOXN3, LLGL1, CDHR5, ITGA2B, FZR1, RND2, PRB3,
NKX2-1, C1orf116, MATN4, CCL24, LRRC37A4P, KCNQ3, NGB, PLEK2, DUX4L5, LTBP4, TUBGCP2, KCNQ1DN, KRT24, ELF3, LRRC37A3, ABO, ALPP, SFN, CYP2B7P, SLC6A11, LRRC37A2, ZMIZ2, IGFBP5

Up in PC3 cells (2):
- HMOX1 (heme oxygenase 1)
- GDF15 (growth differentiation factor 15)
